Organism: Homo sapiens
Source: Harmonizome dataset LINCS L1000 CMAP CRISPR Knockout Consensus Signatures
Set type: gene perturbation
Association: gene-gene associations by differential expression of gene A following perturbation of gene B
Measurement: gene expression by L1000 assay

Increased expression (250):
SSBP2, DEGS1, TIMM22, NVL, PRPF4, CNPY3, SFTPB, AMDHD2, RRS1, FAM13A, NELL2, ZBTB18, LCP1, TGFB3, CDKN2C, CLGN, NEFH, ITM2A, TES, LPCAT1, HERC5, TEX30, MX1, CRY1, JMJD6,
ODC1, CXCL14, NPEPL1, SKIC2, CXCL2, ZNF331, EIF1AY, DSP, ABCA3, ARG2, APOD, HPCAL1, SCG5, CD320, MAP7, DDX3Y, DCLK1, PCP4, IRX5, TMEM131L, NAV2, HS2ST1, TENM1, AAMDC, CYTH1,
PEG10, CTSZ, ST3GAL1, AGPAT5, PCOLCE2, LAMP3, NAXD, TENT5A, SFTPA2, NKX2-1, PER1, PIP, GPR183, TBCD, ZNF395, FAM117A, NR4A2, MTRR, ASS1, MATN2, AFF1, IRF7, BCAT1, CD1E, IFI6,
CYTIP, HSPA8, GNAI1, SLC75A1, CCR7, HOMER2, CCL13, RCHY1, CHIC2, TUBB2B, PLAAT3, SLC38A1, SMS, ZBTB16, DPP4, LAMP5, CRISPLD2, STK26, GAPDH, FAAP100, HOXC10, STAT3, FLRT3, TRIP13, CTNND1,
INSM1, ENPP1, COL16A1, AGAP1, PPP1R14B, NBPF10, KDM5D, MMP3, H2AZ1, PDGFC, NDUFS8, NINL, FST, MEN1, GRSF1, DAPK3, ATP8A1, FBP1, SYBU, UCHL3, ISG15, PHGDH, BRINP1, NXN, GNG5,
SPP1, CITED1, SLIT2, NUDT9, TWIST1, ANP32B, CD37, PPM1B, PCSK1N, CD55, USP36, SUV39H1, PCGF2, PPARG, FEN1, POGLUT2, CTPS1, GPX7, RNH1, GLS, PBX3, NCAPG, NOTCH2NLA, EXOC3, LMO3,
AUTS2, POSTN, RPS4Y1, ICAM2, NUP210, BRD4, PDCD4, NEUROD1, CHI3L1, ARHGAP45, FTH1, ELN, NSD2, PLEKHO1, VEGFA, ATP6V1D, LRP8, DPEP3, IFI44, ATG2A, DDX39A, PPP3CA, MTCH1, ZNF432, KLHL23,
MXD4, INSR, SFN, CCNF, KRT16, CR2, KCNJ15, ASPHD1, MARCHF6, SGCG, XPO7, RFTN1, ITGBL1, CRYBG3, PTGS2, SOS2, DOHH, AGRN, DUS1L, UCP2, RRAGD, SCUBE2, COMP, TTC39A, HMGN5,
ZDHHC14, CACYBP, MAGEA1, DNMT1, ADGRF5, PAK1, KCNN2, SUCO, CA12, ABCC3, TRAPPC4, CREB1, ARHGEF18, USP13, FCER2, NAP1L2, CHN2, BRD2, CREM, TIMM44, CBX1, PDK3, FRS2, SLC44A1, MRPL28,
PDE3B, SPART, GPR88, SLC7A8, PKP4, TIMP4, GAB2, MYO6, CD7, QDPR, TGFBR3, GPX4, HNRNPD, SOAT1, CYP1B1, CDR2L, GCN1, MGP, ANGPT2, SNX11, WIF1, PTP4A3, TLE2, SLCO3A1, UBQLN2

Decreased expression (250):
S100P, EIF5A, DNAJA3, CA2, FXYD3, ALDH1A1, RNF167, TNFSF10, C1R, AKR1B10, C1S, COPS7A, CP, SLC2A10, HMGCS2, TNFAIP2, GABRP, LXN, ALCAM, PLAT, TGM2, FKBP1B, SERPINA1, FGF13, P2RY14,
PON2, ACKR3, IKBKE, GZMA, SPON1, XIC, MUC5B, ADH1C, CST3, C3, TGFBI, GPX1, S100A8, GLUL, LMO2, FABP7, TFPI, ADH1B, TRIB2, GSTK1, IL1RN, CLIC5, CEACAM7, CYFIP1, LDB2,
SPARC, CXCL12, ACTB, DYNLT3, NRN1, ADM, NLRP2, FIS1, BMP4, ADAM28, SOX11, PLTP, TNS3, SCNN1A, GM2A, TAGLN2, LOXL2, ISLR, CLDN10, SERPINB2, FHL1, FGFR3, KRT13, GZMK, GPX2,
IFI27, SPON2, GANAB, NCOA4, ITGA6, DKK3, NDN, MBOAT7, CANX, MME, FXYD6, SERPINB9, PLAGL1, TNNT1, GRB7, CLCA4, SLPI, IFI16, GSTA1, CLDN7, NR2F2, EIF2S3, GSAP, CSRP3, ANXA1,
CNTN1, SRC, WNT5A, KMO, PBX1, KRT19, RNASET2, PSCA, TCN1, ST6GAL1, CEBPB, MT1F, SPRR3, HSD17B2, KRT23, GGH, PDAP1, SERPINB5, ATP10D, MSX1, HYAL1, MARCKS, KIFAP3, MMP12, LY96,
KRT6A, ORM1, AKAP12, PID1, IDO1, RGCC, H1-0, MSMB, CAMK2N1, C1orf54, SCGB2A1, PTCH1, CFI, CFHR2, SERPINA5, PLAU, SLC2A5, GASK1B, VCAM1, PEA15, SLC25A11, MMP7, SRPX2, TSPAN7, JCHAIN,
NAB1, KLK10, ADH1A, TSPAN1, SGK1, RNF130, LRRC17, TARBP1, MT1E, PSAP, GPR137B, ADAMDEC1, VAMP1, TRIM22, CTSH, CDCA4, PADI2, FGL2, C1QA, SERPINB1, GJA1, PDIA3, BASP1, RCN2, PNMA2,
GBA1LP, SPTBN1, BANK1, TMEM47, ENTPD3, TLE4, APOL1, CDKN1A, NPY1R, AGTR1, NDRG2, MMP11, BAMBI, FGB, PRKAG1, FAM3C, DNAJB6, CSTA, PITX1, AHNAK, GMPR2, SERPINF1, MYBPC1, GLUD2, CRIP2,
THBS2, SLC16A1, CEL, ADAM19, SELL, SIRPA, HIGD1A, DRAM1, CLEC2B, GABBR1, ABLIM1, FAM171A1, GPI, SUB1, CPA3, ECM1, CTSB, RECK, BCL6, MT1H, TSPAN6, CLDND1, HHEX, ERLIN2, CLC,
IL33, MLF2, GATM, SH3BP4, AK4, LAMA4, MRPL40, ID4, PSTPIP2, TMEM176B, RUFY3, NCK1, MAPK6, CHST15, SMPDL3A, MPDU1, S100A12, TCF4, CYP2J2, AOX1, PDE4DIP, FILIP1L, ADD3, EHD3, DRC9

Set: MNT
MAX network transcriptional repressor. The Myc/Max/Mad network comprises a group of transcription factors that co-interact to regulate gene-specific transcriptional activation or repression. This gene encodes a protein member of the Myc/Max/Mad network. This protein has a basic-Helix-Loop-Helix-zipper domain (bHLHzip) with which it binds the canonical DNA sequence CANNTG, known as the E box, following heterodimerization with Max proteins. This protein is likely a transcriptional repressor and an antagonist of Myc-dependent transcriptional activation and cell growth. This protein represses transcription by binding to DNA binding proteins at its N-terminal Sin3-interaction domain. [provided by RefSeq, Jul 2008] (NCBI Entrez Gene Database, 4335)
Link: https://ncbi.nlm.nih.gov/gene/4335
